Organism: Homo sapiens
Source: Harmonizome dataset Tahoe Therapeutics Tahoe 100M Perturbation Atlas
Set type: drug perturbation
Association: gene-drug perturbation associations by differential expression of gene following drug perturbation
Measurement: gene expression by RNA-seq

Increased expression (25):
- LRRTM4 (leucine rich repeat transmembrane neuronal 4)
- TXNRD1 (thioredoxin reductase 1)
- GCLC (glutamate-cysteine ligase catalytic subunit)
- NLGN1 (neuroligin 1)
- PDE8A (phosphodiesterase 8A)
- NKD1 (NKD inhibitor of Wnt signaling pathway 1)
- KDM4C (lysine demethylase 4C)
- PDE4D (phosphodiesterase 4D)
- HSP90AB1 (heat shock protein 90 alpha family class B member 1)
- ROBO2 (roundabout guidance receptor 2)
- NFAT5 (nuclear factor of activated T cells 5)
- CANX (calnexin)
- HSP90B1 (heat shock protein 90 beta family member 1)
- WDR43 (WD repeat domain 43)
- FNDC3B (fibronectin type III domain containing 3B)
- PPP2R5E (protein phosphatase 2 regulatory subunit B'epsilon)
- PRRC2C (proline rich coiled-coil 2C)
- UBR5 (ubiquitin protein ligase E3 component n-recognin 5)
- DST (dystonin)
- TRA2A (transformer 2 alpha homolog)
- COPA (coat protein complex I subunit alpha)
- OSBPL8 (oxysterol binding protein like 8)
- CDC73 (cell division cycle 73)
- NAP1L1 (nucleosome assembly protein 1 like 1)
- RPS6 (ribosomal protein S6)

Decreased expression (33):
GAPDH, VIM, EXT1, PTMA, LDHA, HMGA2, IMMP2L, TPT1, PGK1, NDRG1, MT2A, TRIO, LMO7, GBE1, RPL23, TMSB10, ASPH, IGFBP3, EGFR, NAMPT, UBC, FN1, RTN4, ANXA2, ZBTB20,
PABPC1, KMT2C, PTK2, NAV2, RPS3, HSP90AA1, KMT2E, RBPJ

Gene list: Vismodegib_NCI-H596
Vismodegib perturbation in NCI-H596 cell line (Tahoe Therapeutics)
